Increased resistance to drug in BxPC-3, 5-fluorouracil 5.0 µM
Homo sapiens, BioGRID ORCS

Activation of the hit gene confers resistance to 5-FU in a Bx-PC3 cell background

Cells: BxPC-3 (Pancreatic Adenocarcinoma Cell Line)
Setup: Drug Exposure, 14 Days, 5-fluorouracil 5.0 µM
Phenotype: response to chemicals
Library: SAM v1 (Zeomycin) (CRISPRa, activation, SAM (NLS-dCas9-VP64/MS2-p65-HSF1))
Format: Pool, positive selection
Genes scored: 23725
Analysis: Log2 Fold Change (L2FC)
Hit criterion: Score.2 (p-Value) < 0.01
Study: Ramaker RC (2021), PMID 34049503

Hits (1127):
MAVS, SEMA6B, CCDC57, TMEM158, SLC39A3, USP34, NKAIN2, CRHR1, PTPRE, SH3TC1, KRT20, RBCK1, B3GALT5, STARD9, KCNG2, ZNF704, RERE, TMEM145, MAG, CA8, ATP1A1, UBXN2A, EPHB2, OPRK1, STYK1,
TMED3, ZNF644, TAF7L, ACTL6A, TRIM34, MEF2D, RASGRF1, PMEPA1, ZDHHC17, EN2, CFAP70, EIF4E2, SAGE1, SCARF2, EBF3, TPP1, RAB24, MAST4, ABCB10, CACNB2, GCK, TRPC5, PLAU, RNF224, ING1,
SBNO2, ACTL7A, FERMT2, ACKR4, FNDC10, CR2, BECN1, MAP3K11, GALNS, NCOR2, JARID2, UPP1, HNRNPA3, EXOSC10, KLK6, SLC29A1, ERC2, TATDN3, STX3, TERF2, DPYSL5, LRTM2, KCNC2, NDUFS4, ETV5,
ZBTB34, SUMO3, PTCH1, LARS2, RGS11, MEGF10, SEC24D, BCAR1, ZNF282, TAF6, GPER1, HBA1, GSTO1, RGL2, IL1R2, P2RY2, GAS7, NRARP, UBE2V2, PKD2, RAB22A, NAA11, MADCAM1, LRP5, BEAN1,
FXYD1, AMPD3, CAV1, MSL3, BLCAP, ORC6, PLD3, TG, RWDD3, PTP4A3, SLC9D1, MAPK1, ELOVL7, ECSIT, UBL4B, DLX4, FBXO32, ATAD3A, PLEC, ELAC1, MED16, SMARCD2, GRIN2B, RBMX, IKZF2,
RAB3D, DEUP1, ARMH1, DTD1, IWS1, CCDC177, SAFB, FGFBP1, RAB7A, HYAL3, NHSL3, CDC34, SERPINB6, SP110, ADAMTS12, DBI, RPS27A, KEAP1, IL6R, S100A7A, ABR, UBAC2, IMPA2, NPBWR1, CCP110,
H2AC14, WHAMM, ARSF, TSLIG2, USO1, EIF2B4, ZNF79, HDAC11, SESTD1, DEFB133, GLCE, LHFPL2, YWHAZ, TGFBR2, MYO6, H2AZ1, HELLS, HMOX2, FXYD2, PPP1R26, RALGPS1, SIX2, CORO1C, TBL1XR1, SOX17,
TMEM51, METAP2, RPL7A, SMIM5, CCDC149, ZRANB3, NAA30, CDK11B, TUBD1, WWC1, SLC3A2, PPL, PRR12, ACAP2, ZNF208, USP12, SCML4, CTDSP2, CCDC82, HDX, DPRX, ETS2, MAB21L4, NUP62, TMUB1,
KCNK9, TARP, GALNT3, LIF, ZNF28, TPI1, SEPTIN7, RAB9A, CT45A7, ZFC3H1, ZNF135, NGEF, CCPG1, CETN3, EXOC3-AS1, TFCP2L1, SP6, DGKA, WNT2B, CXCL13, GRPEL1, C20orf141, MTIF2, ZNF577, LRRC38,
KRT18, BIRC2, SPINK5, BCAT2, TAFA5, SPMIP6, SLC52A2, DUSP9, WNK2, RBM42, FANCG, TRIM24, NPAS1, AP4S1, MPP2, TRIP12, BIN3, USP4, IQGAP1, ZNF804B, LRRC75A, GP1BA, USP53, INAFM1, ERCC5,
KRTAP4-9, HBB, ZNF566, TRMT112, ACACB, CTSE, URGCP, ME2, KRT33A, CLDN34, SCO2, LAMA1, WBP4, MYO5C, TRIM40, LONRF3, PSMC3IP, TPBG, HNRNPM, QDPR, PAIP2, FLYWCH2, CCDC167, AMMECR1L, TBK1,
CUEDC1, TLL2, TOP1MT, S100A3, FZD6, IFT80, DNAJA4, OTOGL, FARP1, C1orf226, SORCS2, SLC22A9, IGSF21, RBM17, MAPK14, FBXW4, CBLL1, ARID4B, CDH11, SARM1, NRIP1, HORMAD2, IRX5, CHAT, POFUT1,
ETS1, GLS, KGD4, GPR22, MUCL1, ADAP1, GPX4, RPN1, CGGBP1, NADK, POLL, RLF, FBH1, MAN1B1, DNAJC9, KIF16B, CLIP3, ITGB1, FAM168A, HMSD, PHEX, ST8SIA2, GRIN3B, HOXA2, BCAP31,
KLK10, BPHL, FBXW9, AOPEP, STK3, KCNJ10, CKLF-CMTM1, BANK1, PSKH1, TCP11, MPZL1, GFRA3, ADIPOR2, CRELD2, PI4KA, ELOA, RNF24, HERC1, P2RX6, JADE2, PCDH8, OR10P1, ASCL2, GLMN, MYL1,
SLC2A13, H1-1, ZNF550, FBXO47, ZNF549, ESRRG, FRMPD3, MAPKAPK2, SH3KBP1, PDHX, ADCY9, VWA3B, CELF3, TMPRSS2, METTL9, RHOH, SDR9C7, SGO2, NOVA2, ASB11, MESP1, EGR3, MYT1, AP4E1, COL9A3,
GPT2, EXOSC6, MRPS12, TAF9B, CAMSAP3, YIPF7, CAPZB, AADACL3, HOXA3, HPCAL1, SAXO5, GUCD1, SPAG1, CLASRP, ZBTB14, ISLR, LCMT2, VMA12, SLC35B2, RASSF2, RPS3, GCC2, AKR1E2, CD5, PLCXD2,
GPC5, FADS2, MAEL, ZNF559, ASH1L, MYNN, SEMA7A, ADIPOR1, CAMK2N1, MBNL1, CEACAM4, GALNTL6, ZNF345, UBE2D1, ZNF567, RPUSD1, SCPEP1, AGL, LTBR, RBBP8NL, S1PR5, SPACDR, TIMM8B, CUX1, KLHL8,
GPATCH8, ERICH1, UQCC4, MYCT1, PRTFDC1, NEK7, VWCE, TMEM132D, DEFB128, NSG1, RPS10, CLDN15, BANP, SLC39A8, MLXIP, FAM114A1, MGST1, HMBOX1, CLDN20, ARHGAP45, SLC32A1, KRTAP20-2, NSFL1C, SCFD2, CLDN11,
CISD1, FUNDC2, STXBP6, CEP170B, CDK9, EXOSC8, OR2J2, MYH7B, DDAH1, ZNF280C, PNLIP, KLHL5, ZNF516, FLT1, MRAS, NFKB2, NCKAP5L, TCL1A, CLDN19, ENOSF1, REEP1, CHID1, CASP2, OR51I2, FASN,
BCL2L1, STUB1, AEN, KXD1, IL27RA, PEX6, EMID1, SEC22A, FMN2, SLC16A11, PIGR, CDKAL1, BABAM2, TARS1, MRPL18, SRSF8, PLEKHB2, ARHGEF7, EVA1A, PDE4C, PPP3R1, ABTB2, MICU1, CTAGE1, CTNNBIP1,
WNT3A, SHANK1, FAM161A, GOSR2, MAPKAPK3, S100A10, CRYZL1, USP9X, CCDC157, IKBKB, PSMA3, MARF1, RABIF, PREX2, RIMS1, TERB1, SERINC2, YRDC, SLC35C1, LINC02843, RPL8, OTOA, CDKN2C, EIF2AK4, INVS,
MARCHF2, MAN2A2, CFAP410, SFMBT2, DRD4, PRDM8, LAMTOR1, SEMA3D, ERC1, MYO18B, MTUS1, EIF3CL, OR1L8, PLAAT4, ARID5B, ABTB1, LRRN4, UBN1, APC2, TMEM200A, SLC4A5, SUSD3, TSPYL2, IGSF1, ZNF830,
ARRDC2, LOXL2, PDLIM5, DEPTOR, RNF145, OR52B4, GLRX3, SMYD4, TBL1X, ARHGAP40, NR1D2, HCN3, SLC5A1, RAB36, SEC24B, NTF3, RUNX2, MAP4K4, SOX7, PSME3IP1, MALSU1, MFSD6, RAPGEF1, GLMP, MAPK3,
SRPK2, TNFAIP1, EDEM1, CLCN6, CLEC18C, CTDSPL2, LURAP1L, GET1, CDKN1A, GUCY1B1, GRPR, SH3YL1, UCN, KLHDC7B, ARID1B, PRM2, HOXD8, BCAT1, P3H1, GALNT13-AS1, NUDT13, SLC12A6, GDF2, JMJD7-PLA2G4B, PINK1,
UHMK1, VPS18, MSN, RUSC1, KIAA1549L, NDUFS1, MPND, MRPL36, RNF17, EPB41L3, LIFR, BRD2, MYO9A, SLC39A14, WDFY4, ANKRD20A1, PSCA, ZNF343, MYOZ3, PPIA, PTPRK, GUK1, TBC1D23, TAS2R10, FSTL4,
RASGRP2, RCAN3, SMPD3, SETSIP, RCOR1, GRAMD2A, TMSB10, CST3, KLF15, GABRR1, CHCHD10, MTRF1L, RBP2, THBS1, SOX2, LILRB1, SEPTIN2, SENP3, S100A11, LINGO3, FCN2, SPATA31G1, ZSWIM1, NOX5, PCNA,
COL11A2, RORC, IQCH, IFRD1, APOL3, PRKACA, CALML4, BTNL2, MYEOV, KREMEN2, CENPO, PHAF1, SPATA24, ORC4, WDR26, DCXR, PRSS58, CLSTN3, CITED2, MAGEB16, RPL10, SPINK14, ITGB3, PIN4, NOX3,
FBLN1, APC, RNF25, PGBD1, DNTTIP2, HIBADH, PRRC2B, NPAS3, DHX9, ERCC1, CAMKK2, KCNE3, MSANTD4, NFX1, LIAS, CAB39L, BMERB1, ACAP3, SRD5A1, ZFYVE27, SNAP29, NGB, CALCOCO2, TMEM130, ARL15,
VPS54, SPSB2, RAB2A, CTF1, ADGRG7, PLOD1, AGAP6, MAB21L2, PEBP1, SH3D19, SGIP1, ZPBP, CYREN, ZNF761, YWHAH, SETD6, DCUN1D4, THTPA, DEMA1, MAN1A2, VIL1, RFX4, VEGFB, NR5A2, ZNF324B,
GUCA1C, SPN, IFIT1, TEX264, IPO7, PLEKHA4, MNT, PIF1, FRMD5, IKBKG, MYO1C, SIGLECL1, SLC16A12, FOXD3, C14orf180, FGF22, PGM1, SLAIN1, ERICH4, TMPRSS12, DPY19L3, LIG1, ADGRG4, MNX1, CREB5,
HR, MIER1, PPP1R27, RMC1, POU2F1, SCARF1, RIF1, COL6A1, BOLL, MT1M, SRP72, SLITRK6, ZNF664-RFLNA, NAXE, PRR21, SH3BGRL3, CNST, SURF2, DCD, HERPUD1, UHRF1, MRPS2, KANK1, ST8SIA1, KCNMB2,
OR8S1, TAS2R8, RFX6, CSAG1, NOS1, ADGRB2, NBPF15, GARIN1B, PRR22, LRRN2, TPRKB, GMPPB, SRCAP-AS1, FAM81A, ALDH6A1, ZNF596, CD151, NSF, CCDC60, KRT39, FOLR1, CHRNA3, KCNJ11, KCNK15, THAP11,
PYGL, MATN4, PPIE, ZNF202, NEUROD2, TERF1, DCP1A, IFNW1, REEP6, TMEM167A, RFC4, ATAT1, TJAP1, NAP1L3, RFNG, SHISA7, ACTR10, PENK, OR51B4, SLC4A11, ANKRD53, ASIC1, DNMT3A, SLC7A8, TBC1D2B,
SEMA4A, COASY, GIGYF2, ZNF750, LRATD1, BEX2, POLA1, KCNG3, GPR85, RTTN, RBM44, NRDC, TSR1, AP1AR, DHRS4, PCDHB14, SIM2, MYO18A, SLC44A2, G3BP2, DLX1, B2M, MPLKIP, CXorf38, IFNA1,
WDR64, CDC14B, PLCH1, SPATA20, RABGAP1L, GTPBP8, NUP62CL, KCNK5, PPME1, SLC29A4, IL19, WRAP73, PECR, LRRC42, RNPS1, LINC02875, CHKA, LST1, COL6A2, SLC22A15, PPM1N, FGF13, GNPAT, FRMPD1, SLCO5A1,
ATOH8, APBB1, GZF1, SFRP1, ARFGAP3, NIP7, DTNA, PRKAR1A, PCDHGA8, AAMDC, OR8H3, NUP85, DBN1, SNAP25, WDR93, KCTD9, HAUS3, LSS, SACK1C, TSKU, SNRPD2, CFAP90, PKP2, SPC25, CEP290,
NQO1, TRIM15, S100A13, PAK1, PPP1CA, USP44, SRSF6, LYPD3, ABHD6, TFAP2D, ABCB1, DSC3, RAPSN, MEI4, NKAIN1, GALNT9, NFIL3, CACNA1C, COTL1, EBAG9, CACNA1I, KANSL1L, HTR3D, ZKSCAN8, METTL16,
CD63, RETNLB, CCR10, DGCR8, TMEM63A, GOLGA6L4, RALGDS, TADA2B, SEMA6D, MS4A6A, FBXL22, JAML, CLDN10, IDE, FRK, SLC37A2, SCAMP4, EOMES, ZNF683, SPINT1, MUS81, LMOD2, NR2E3, SLC25A12, BACH2,
MAGOHB, SERHL2, RAB27A, ZNF286B, CCDC93, SH2D4B, HSH2D, TKT, RCC1L, CACNA1E, ARID3A, PDE12, MLIP, RGPD8, TINAG, BATF, NCDN, CBY2, R3HDML, LY6E, SFSWAP, RAB3IP, HIF3A, PIK3C2G, NPAS4,
SIGMAR1, TRIM64, RINL, ACAD10, IGF2R, CEP112, JDP2, SPATA25, RAB39A, USP50, KLF16, FTH1, NPHP1, FAM131B, TCAIM, CLEC19A, PSMB2, LPIN3, PPP1R2, SMC1A, OR2AK2, LYZL6, SH2D1B, SLC49A4, GJC2,
NCAN, UGT1A5, HDGFL2, PLEKHO1, PDE1A, NMUR2, MGP, DMTN, EXOSC3, OSTM1, PCDHB3, SNX6, BTN3A1, AMFR, CORO2B, MYADM, ADAMTS6, SPNS2, MAOB, RANGAP1, CORO1B, OR2A25, SCOC, CD300LD-AS1, RLN2,
H2BC1, C12orf42, OAS1, TAB1, KCNK16, CCDC180, DCHS2, KLHL29, TMCO5A, PRKACB, BTN3A2, BRK1, CLUH, AURKAIP1, HACD4, RAB25, AFTPH, TCEAL8, BEND5, APOD, CDKL3, WDR91, TGFB1, EMILIN3, RANBP10,
DDRGK1, FLVCR2, LMAN2L, CASK, SLC19A1, NAT8B, NRAP, ADAMTSL2, PLXNB2, CA4, DLX2, OR12D3, SLC6A19, PADI4, PRDX5, GBA2, WHRN, KLHL12, C6orf163, SRRT, C1orf94, FGFR1OP2, SMAGP, VIPR1, CNOT3,
ARFRP1, PPP1R14A, CCDC102B, POLE4, ERN2, DACT3, DCK, TNFAIP3, RABGEF1, PAX6, CLMP, TRPT1, SCD5, MFHAS1, CES5A, CHM, PHF8, GSTM4, ZNF48, OR6C65, SQSTM1, DUSP4, FARS2, KRTAP4-3, SUSD6,
SPCS1, RAD9B, CD300LD, SORBS2, CASP4, TRNP1, ARPC2, CALML5, C10orf95, RAD9A, GCFC2, TRPV3, PRIMA1, PSPC1, RANBP1, RNF146, PEX5, MAD2L1BP, AANAT, TCF3, DEGS1, NUDCD1, GCM1, ZBTB45, RAB10,
NDRG4, PDE4D
